Glasdegib_NCI-H1792
Homo sapiens, Harmonizome dataset Tahoe Therapeutics Tahoe 100M Perturbation Atlas

Glasdegib perturbation in NCI-H1792 cell line (Tahoe Therapeutics)

Set type: drug perturbation
Association: gene-drug perturbation associations by differential expression of gene following drug perturbation
Measurement: gene expression by RNA-seq

Increased expression (100):
AKAP12, GPRC5A, FAM13A, KDM2A, SDK1, SMAD3, NAV2, NGLY1, ITGA2, ESYT2, UBA6, PRELID2, CDH13, FLNB, AGAP1, PLOD2, DOCK5, RUNX1, CXCL8, LIMCH1, EFNA5, CDCP1, ZNF638, PDGFA, YEATS2,
GRB10, USP34, KTN1, MEF2A, UACA, GBE1, PFKP, RBMS3, CHD1L, PDK3, VEGFA, ZNF292, TRIO, PIAS2, NDRG1, PYGL, TANC2, HSP90AB1, APBB2, ANKRD36, SLC6A6, BNIP3L, UBR5, KMT2C, GALNT18,
PICALM, MAP2K1, MACF1, ZNRF1, P4HA1, FAM20C, LRRC8C, PPFIBP1, KANSL1, PRKAR1B, RAI1, LRRFIP1, DGKD, MYO1B, GYS1, BACE2, PTPRR, RAB8B, ATP13A3, DLG1, ANO6, EGFR, FBXL13, PARP8, CA12,
LRRC49, OPTN, SERPINE1, JARID2, NPAS2, PIP4K2A, UGCG, HNRNPA1, AMPD3, TMEM165, LUC7L3, MTSS1, SLC5A3, HERC3, INSIG2, DTNA, CAMK1D, RICTOR, VEGFC, ASPH, CNOT2, MXI1, FAM219A, ANXA1, POM121

Decreased expression (100):
GAPDH, CD44, HSPA5, CD55, TMSB10, FTL, GLCCI1, NCOA7, RBM39, VIM, NTN4, OSMR, RAB1A, ABL2, KYNU, ARIH1, SOD2, FN1, TFPI, ANKRD28, SIPA1L1, CSGALNACT1, LOX, EGR1, MYC,
RPL35A, LMAN1, RPLP1, TNNC1, PTMA, RAP1B, GPC6, SEMA3A, VCL, SYAP1, DDIT3, MARCKS, ZSWIM6, IER3, NHS, EXT1, RPLP0, FNDC3B, HDLBP, CYP1B1, GNB1, VRK2, SPRED2, YBX3, KSR1,
RPL32, CANX, HMGA1, RPS24, ANXA2, BASP1, HNRNPC, H1-0, PITPNC1, TPT1, COXFA4L3, DNAJC1, BLZF1, FBXO11, LOC112694756, FTH1, SEC31A, VDAC1, IL1R1, VMP1, NRP1, GLIPR1, HEG1, PTPN12, PDE4D,
PTGS2, RPS19, RAB7A, TMEM263, ERN1, S100A10, MAP1B, SLC38A1, LHFPL2, GFPT2, ITGB1, STAT1, PAPPA, RPL34, SLC7A11, LOC102724023, GFPT1, PALM2AKAP2, HM13, WSB1, MT2A, CLIC4, LGALS1, SCD, ERO1A
